Set: Cortex RNA M25 Module (Orange) PMID26900923
Species: Mus musculus
Database: Enrichr library HDSigDB Mouse 2021
Study: PMID:26900923
Set type: gene signatures collected for Huntington's disease research
Resource: https://www.hdinhd.org/

Genes (55):
Adamts1, Adnp2, Adrb1, Apold1, Arhgap29, Atf1, Atf3, Bcl6b, Btg2, Ccn1, Cd93, Cecr2, Chaserr, Csrnp2, Cwc25, Cxadr, Dll4, Dusp1, Dusp16, Elf1, Erf, Fos, Gadd45b, Gch1, Gem,
Gpr19, Gpr61, Gxylt1, Ier2, Insig1, Jun, Junb, Kcne4, Ldlr, Lysmd3, Mir132, Natd1, Npas4, Nr4a1, Ovca2, Pard6b, Plagl2, Ppp1r15a, Ptbp1, Rassf1, Rell1, Rpia, Sema4c, Sertad2, Slc16a1,
Suv39h2, Tob2, Zbtb10, Zfp36l1, Zfp36l2
